Benazepril
Homo sapiens, Enrichr library LINCS L1000 Chem Pert Consensus Sigs

Set type: genes differentially expressed after treatment with a drug or compound
Resource: https://maayanlab.cloud/sigcom-lincs/#/Download

Up-regulated or higher (247):
RAC2, PAH, S100A12, ELOVL2, SPARCL1, ASRGL1, MRPL13, GIPC2, CDC20, ATP1A2, PNMA2, PALLD, HLX, CD93, PUDP, CXCL1, KRAS, GPM6B, ISOC1, LTF, CRP, DLD, CMTM6, SCD5, AQP1,
FABP1, IFRD2, BZW1, F2RL1, FKTN, BHMT2, POP5, CP, ADA, F2R, LAPTM5, CD53, TYMS, PDZK1, TMEM176B, CLU, FAM107A, TUBB2A, TSEN2, SCGB2A1, KHDRBS3, DPYS, TUBB2B, GINS2, AFM,
XPO7, TMX1, GATM, RIDA, RGS5, ZIC1, PRPF4, SCGB2A2, DNASE1L3, YWHAE, SERPINA1, BIRC5, CYBA, DCUN1D4, AGPAT5, PBK, OXTR, CRABP1, AK4, CHD9, CA2, CDKN1B, CFI, TJP2, CX3CR1,
TCN1, RGCC, CSRP2, GAS1, IL17RB, LSM5, MYBL2, TNC, SLC25A46, CHSY1, NDUFV1, HCLS1, AQP9, NBN, CPT1A, ADH1C, CXCL6, DDX39A, IL32, CLIC5, ACAA2, ABCB1, ALB, SLC25A32, C9,
UBE2G2, AGT, UGCG, MTDH, FGF1, RASSF2, KRT1, TUBB3, IDH2, MMP3, FGR, CRYAB, MAOB, EIF1AX, GBP1, SMC1A, PCSK1N, MPZL2, IFI27, LDAH, SKP2, SPON1, MT1E, MYCN, FAR2,
IL15, SPINK2, POLE2, NES, PALMD, TEFM, ERG, DGLUCY, VRK1, FASTKD1, MCL1, TSPAN12, ZNF22, GPR137B, UBE2S, UGT2A3, TMEM176A, CASP3, TFDP1, GGH, U2AF1, DSG1, SPP1, PRDX2, NOX4,
IKZF1, SPON2, BIN1, ENPEP, SERPINA5, MTF2, MGLL, HOPX, APCS, ABHD6, DCPH1, PHLDA1, ANKRD46, POLR3G, BBOX1, CYP3A5, LRRC17, MAFB, ASPA, SERPINC1, PCNA, MEOX2, PTGER2, ZBTB20, RUFY3,
IQGAP2, FABP5, PLK1, MAB21L2, AOC1, AREG, BCHE, EGR3, S100A9, ARG1, CRABP2, TXNDC9, OPHN1, SAMSN1, KDM3A, ALDOB, IRF8, UGT2B4, TYRP1, TNFAIP6, PODXL, ALDH1A2, TFF1, OLFM1, GSTA4,
NETO2, STK17A, TIA1, TMT1A, PI3, RECQL, ZBTB18, CREB1, MTTP, IGF1, RELN, PAXBP1, RBBP8, ALDH8A1, CXCL5, IFNAR2, TUBB4B, FSCN1, KRT14, AOX1, PROM1, KPNB1, CCNB2, CHEK2, RET,
SRGN, PCLAF, POLG2, MTUS1, CRK, GALNT6, HNRNPAB, SERPINB5, ABCA8, ARHGDIB, MFHAS1, SACS, OXA1L, GNAQ, LGALS4, RMI1, CXCL14, ANPEP, HSPA1A, CXCL12, ANP32E, TMSB15A

Down-regulated or lower (243):
RTN3, CTH, PLAAT3, NEDD9, SVIL, DLK1, HSPG2, CD48, COL11A1, PRSS8, RNF10, PPFIBP2, TES, COG7, TNFRSF12A, CDC42SE1, SPINT2, SRC, HDAC9, PENK, IFT122, LBH, MBOAT7, CADM1, ARNT2,
PDGFRA, CARMIL1, SLC7A8, TPSAB1, CYP24A1, RAB25, PRELP, AGR2, AXL, TESK1, MMP7, LMO3, STT3A, RELB, APLP2, TWIST1, PIK3IP1, OSBPL10, LPAR6, FTH1, COLEC12, NR1H2, CLDN4, PARVA, ACAN,
BANK1, PCK2, TIMP3, GSDME, CRISP3, GNAI1, ID1, SLC7A5, CDKN2A, CST4, HGSNAT, CD9, PAPSS1, LRRC15, COL6A3, GPRC5A, RHBDF1, ATP2B1, ABCC3, COL5A2, GSPT1, COL4A5, CSGALNACT1, SMARCA2, DYNC1I1,
DDIT3, CEBPB, RRS1, HLA-DQA1, THBS3, CYP1B1, SHMT2, FAM114A1, CNPY3, COMP, KCNS3, TENT5A, ALOX5, ANK3, HERC5, SLC25A14, FN1, CCPG1, TRIB2, ASS1, TRIM2, EMP2, RAB11FIP2, MYOF, CHST1,
CPA3, DLX2, ARCN1, KCNMA1, LHFPL2, PRAME, STK39, CDH11, DEPP1, ATP9A, TNFRSF21, WWC3, AVPI1, TIMP1, SQSTM1, SFTPA2, CREB3L2, YAP1, SLC1A5, GNE, RRAS, MEA1, TPSB2, PLD3, HACD1,
NR0B1, UBB, MUC4, HK2, KDM5D, TSC22D1, SHC1, P3H2, SCPEP1, EIF1AY, SC5D, ATF4, BIK, ZNF532, SFTPB, PPP3CA, NPC2, FZD5, FBLN1, LGR5, DDIT4, CXCL13, TNS2, TRIB3, AKR1C2,
MAOA, STAP1, PTPRM, ERBB3, NVL, EPS8, VEGFA, NELL2, ELF3, SERINC5, GNMT, LARP6, SEMA3C, NUPR1, JCHAIN, KYNU, ASNS, IDS, AMIGO2, IGFBP5, ATF3, KRT18, G6PD, GNAS, POU2AF1,
ESYT1, LDOC1, SLCO3A1, FBXW4, AKR1C3, R3HDM2, CST2, SEMA3A, ARG2, TMEM243, HNRNPA0, SFRP4, SIDT2, MLPH, KRT7, ADIPOR1, LITAF, MAP1B, RERE, GABRE, BRD1, STC1, IRS2, DCBLD2, CUL4B,
CITED2, DOCK1, EIF2AK1, DSP, FAM13A, FRZB, PGRMC2, SPINT1, STAT4, PPP1R15A, CEMIP, PLA2G4A, PYCR1, SLC38A2, GZMK, DEPTOR, DNAJC12, CST1, OSMR, GSTZ1, TMBIM1, KRT19, IFI6, COQ8A, HDC,
PSMF1, GPNMB, TNFRSF11B, DUSP5, HERPUD1, RAB5B, ABCC1, PRKCA, DKK1, ITPR3, HLA-DMB, ERP29, VLDLR, KRT81, SERINC3, NTS, CHAC1, PMM1
